Organism: Homo sapiens
Source: Enrichr library L1000 Kinase and GPCR Perturbations
Set type: genes differentially expressed after knockdown, knockout, mutation or overexpression of the named gene
Resource: https://clue.io/

Up-regulated or higher (300):
DNAAF1 HLA-DRB4 BTG4 YY2 YWHAH-AS1 ACTR5 GPR162 HERC2P3 OR52A1 HCRTR2 ADAR PTH POLR1C LIMK2 CPLX2 ADAM11 ARMC9 ZNF460 ABCA11P SUV39H2 CNNM1 KLHL36 ASCL2 ZNF79 ZSCAN2
ALLC SNX29 MMP25 ST20 JHY SEMA4G BRSK2 EVI5 TRIM46 ZNF780B TSNAXIP1 PLCH1 ITPR2 SPATA6L HUS1 P2RX6 FKRP ZNF280A SIRT4 CNOT4 WDR59 FBXL18 SNED1 PCBD1 DHX34
RBM19 TBC1D19 TNP2 BCL9 MTNR1B RPGRIP1L ZNF771 DLEC1 ZBTB39 PIAS2 RABEP2 ATXN3L B3GALT5 FOXH1 DOCK5 GPR31 EIF5B OR12D2 TTC39A CFAP43 MOCS3 POU2F1 RFPL1S JAK3 LINC03124
DNAJC28 DGCR5 STX6 URB1 EBLN2 PLEKHA8P1 YIPF4 ZNF235 SLC38A7 EDA ZNF225 DRC3 TSBP1 GIPR RASSF8 HCN4 MGAT3 VPS13C INTS15 SOCS7 GDNF ZNF549 ZNF614 WNT6 DNAH6
MGAT5 GDF11 ZFP64 SBNO1 LOC730227 BMP3 KATNIP SLC25A42 REEP2 HLA-DOA RBMS2 ZNF142 POLG MASP1 CHRNB4 FARP2 NPHP1 SLC2A4 GPATCH3 MED25 PPP2R1B PCDH11X SNTB2 ZNF473 CCDC87
ZNF236 EPM2A TSGA10 UBR2 ZNF384 PRMT2IP ATRX HYDIN DNAI2 SP3P EXTL3 NOS1 RSPH14 IFNA6 THPO C8B EDC4 TP53AIP1 ARHGEF15 PUM1 CSNK1D SGCD ZNF214 PIKFYVE FABP2
MTMR9 MTMR8 EXOSC1 ZNF154 ZNF273 TFIP11 EEA1 KIR2DS3 CNNM2 DKFZP434C153 OR7C1 GFOD2 FSTL4 FGF16 ADGB KIF3C HUWE1 ZNF778 FAT1 OR7E156P PBOV1 ANKRD26 ABCC10 TNPO3 RASAL2
NUDC KPNA6 H4C7 KIAA0408 PLEKHA6 FNDC8 PAX7 TCP10L3 C11orf16 ZBTB33 RPGR TRPC3 ZNF550 TK2 ERICH1 RBM41 TAS2R7 MTHFSD KLHL18 TBC1D22A ST8SIA2 ZNF234 SYT2 GLP2R DNTTIP2
EHMT2 PRDM9 PKD2L2 GPR50 MMP1 DNAI1 SCARB1 SPG7 RBMY2FP ZNF471 OPRD1 RASGRF1 NR6A1 TBC1D17 HTR5A OPRM1 KRT37 PSKH1 IGHG1 NOL10 CLCN6 MBD1 TSSK2 DNAJC16 N4BP1
BYSL DRC11 RANBP10 NEU3 MC1R DDX28 ST8SIA3 HSPA12A PACRG KSR1 SYT5 KCNC2 SLC67A2 IQCH OR7A10 MTF2 CROCC ZNF208 TCAF1 DNAJC2 ZFX SEC14L4 RPAP1 AOC4P PRKAA2
AP1G1 TSPY1 DHX58 CSPP1 GPR135 BCL2L10 MLH3 DENND6B TSC1 UCP3 TSKS GDAP1L1 EBNA1BP2 DNAI7 RBM6 SMAD6 IQCE PABPN1 RBM26 PHLPP2 FOXD2 HCRTR1 B3GNT4 MYC SAA4
GREB1 PFN1 RBM28 DNAI4 PCSK6 ZNF8 CTIF MON1B TUBA4B CNGB3 C8A CYSLTR1 PROC LRRC23 PYGO1 LOC100131510 VPS13B CHD9 SCN10A BTBD7 LOC100131532 AKAP9 KCNQ2 SNAPC4 MTOR

Down-regulated or lower (300):
ABCC9, ABHD8, ACADS, ACOT11, ADAM15, ADAM19, ADAM8, ADCK2, ADGRF1, ADRA2B, AGFG2, AGRP, AIFM1, ANAPC13, APOL5, ARHGAP10, ARL6IP4, ASMT, ATP4A, ATP5PO, AVPR2, B3GAT3, BCAP29, BICDL1, BLVRA,
BUB1, C1orf159, CACNG5, CCDC144A, CCDC82, CCHCR1, CCNB2, CD300C, CD68, CDC25C, CDY1, CGGBP1, CHMP2B, CHRNG, CLN5, COX8A, CPNE3, CRYGA, CRYGC, CRYZL1, CSN2, CSNK1A1, CTSL, CYCS, DCAF15,
DCTN4, DDO, DEPDC1, DHPS, DNAJA3, DNAJC4, DNASE2, DOCK9, DOHH, DPYSL2, DSCC1, DSN1, E2F1, ECD, EEF1A1, EEF1G, EFCAB11, EIF2B3, EIF4EBP1, ELP4, EPO, ERC2-IT1, ESPN, EXD3, EXOG,
EXOSC9, FAABTP, FAAP24, FAM114A2, FAM131A, FAM162A, FAM66D, FBXO38, FGF6, FH, FLJ11292, FLRT1, FLT3LG, FUT5, FZR1, GALK2, GFM1, GJA1, GLRX3, GNL1, GPD2, GPR12, GPR37L1, GRM1, GTPBP1,
GTSE1, H2AC15, H4C1, H4C6, HACL2, HES2, HMMR, HOXB3, HS3ST3B1, HTR7, HTR7P1, IARS2, IGSF9B, IL17RC, IL22RA1, IL5RA, INPP5K, JPH2, KAT2B, KATNA1, KCNB2, KIF25, KLF12, KRT3, KRT35,
KRT81, KRT83, KXD1, LBX1, LINC01587, LINS1, LMTK2, LOC100506571, LOC100507284, LOC399904, LOC400084, LOC644450, MAGEB3, MAGEB4, MAL, MAP1LC3C, MAPK4, MAU2, MBTPS2, MED27, MED8, MGRN1, MRPS16, MSI1, MTHFR,
MXD3, MYBPC3, MYH15, N4BP2L2-IT2, NAGA, NCAPG, NCAPH, NCAPH2, NDC80, NDUFA7, NDUFB7, NFKBIB, NHERF4, NKX6-1, NRF1, NRXN1, NT5M, NUDT7, NUP188, NUP85, OCLM, ODAD2, OLAH, OPRL1, OR1F2P,
OR3A2, OR3A3, OR7A17, OR7E24, OTUD7B, P2RX3, PAM16, PARL, PARP3, PCDH1, PCDHA10, PCDHA5, PDLIM4, PEX16, PHF7, PIGC, PIWIL2, PKD2L1, PLEKHH3, PLSCR2, PPP2R5C, PRDM11, PRKAG2, PRO2012, PSMD9,
PSME1, PSME2, PSPN, PXN, PYHIN1, RAD21L1, RAD51, RBBP9, RBP3, RECQL5, RER1, RIN3, RNASEH2A, RNF17, RNH1, ROM1, RPL21, RPL23A, RPL24, RPL27, RPL30, RPL32, RPL37, RPL41, RPL7A,
RPL9, RPS10, RPS12, RPS13, RPS15A, RPS18, RPS23, RPS29, RPS2P45, RPS3A, RPS4X, S100A13, SCGB1D1, SCN5A, SFI1, SHPK, SLC12A4, SLC19A4P, SLC1A7, SLC30A5, SLC34A1, SLC5A12, SLC5A2, SLC7A5, SMNDC1,
SMPD1, SOS2, SOX30, STAMBPL1, STEAP4, STXBP2, TAFAZZIN, TAP2, TAS2R13, TBL3, TBX10, TBX6, THAP3, TIMM44, TMCO1, TMEM115, TMEM238L, TMEM38B, TMPRSS5, TNK2, TNXB, TOPBP1, TP53BP2, TPRA1, TPT1,
TRAIP, TRAPPC3, TRAPPC9, TRBV10-2, TREX1, TRGV5, TSR3, UAP1L1, UBE2D2, UBE2E3, UBN1, UFSP2, USP49, UTY, WDR62, WDR76, WNT8B, WRNIP1, XAB2, XPA, YIPF2, ZFPL1, ZIC4, ZNF506, ZNF639

Gene set: CSNK1A1 knockdown 96h A549
